Organism: Homo sapiens
Source: Harmonizome dataset LINCS L1000 CMAP Chemical Perturbation Consensus Signatures
Set type: small molecule perturbation
Association: gene-small molecule associations by differential expression of gene following small molecule perturbation
Measurement: gene expression by L1000 assay

Increased expression (254):
ATF5, ZBTB24, TPM1, CNDP2, CORIN, TYRP1, CD320, EBLN2, SLC68A1, VDAC1, FMO1, DRICH1, MTIF2, MGST2, TRPV5, ATM, MLANA, SCAF4, TOMM34, RPS27A, TSPYL1, KCNMB3, BARD1, ELF5, RPL37,
RPL23AP32, SEMA3A, RACK1, GPR143, TYR, SLC5A4, CHIA, CLEC4A, BTBD18, H4C1, BEST1, SMIM14, FBXW10B, NIT2, FCER1A, STEEP1, NPAT, NUP93, TRIM48, PIGG, GRM5, G3BP1, TRIO, DCLK2, CNOT7,
CHAD, MBD1, CLIC5, CYSLTR1, RPS6KA5, DYM, RPL4, PMEL, SLC24A1, TMEM97, KERA, MCTP2, ADAMTS9, TFPI, ZIC4, SLCO4C1, MYEF2, SCTR, EVC, TMEM62, ABI3BP, RPS29, FCGR2A, HERC3, DCTD,
PLSCR2, KPLCE, CTSC, ABCC4, NDE1, SNX29, YTHDC2, ADGRG6, SLC22A6, ARHGAP24, EMP2, MMP27, CNTN6, DKK4, TRIM32, CSF2RB, NAAA, ATP11A, EGOT, RPA4, RAMP3, EPN3, TMEM109, CENPU, TNFRSF10B,
TGFBRAP1, IL37, ARMCX5, KLRB1, MEOX1, ZBTB44, KCNMB4, LMO2, NPY5R, CXCR2, ST8SIA3, ARAP2, LRIG1, TNN, YWHAB, DCLRE1C, FCF1, BTG2-DT, SLC35D2, INTS14, TP53TG1, TPSAB1, TPK1, HIGD1A, RAB11A,
SLC45A2, IDE, DPP8, C5orf15, ZFYVE26, PLLP, ERAP2, RASGRF1, MRAP, ALOX15B, CYP7B1, KLRK1, UPK3A, GPR6, SORD, SLC12A1, ZNF839, P2RY14, ALOX12, EPHA7, PCTP, RLN2, PLGRKT, CAPN3, OCA2,
GSTCD, KYNU, RAB40AL, SERPINB13, OR1E1, ARPC2, TRAPPC4, DAB2, SHLD2, CLEC7A, APOD, GFRA3, HDC, DROSHA, ZMPSTE24, USP4, POLA1, NRIP2, CTDSPL, SEMA6D, FOXO3, RNF185, RUFY2, TRIM8, SMAD2,
PTGDR, C5orf22, PTER, RAB21, ZNF652, SLC49A3, EOLA2-DT, SPIN2A, SNW1, CD207, HSD17B11, HTR2C, CD86, RGSL1, MAGI1, CREB5, ERG28, HTR3A, CX3CR1, FCGR3B, FSTL1, BTN1A1, PPT2, BTF3, RBM19,
AMOT, NOTCH2NLA, ADAP2, ESR2, PKP4, ADARB2, TXN, ABCA12, PRKX, CYP2U1, PHIP, LY6G6C, EPHX3, RFX5, PEX3, FGF20, SLC46A3, NPVF, FAM111A, AGA, CASP4, LDOC1, CRHR2, KRTAP2-4, VAMP8,
AVPI1, ZBTB20, TCTN3, KCTD14, TRIM66, CLDN16, ZKSCAN7, RAB38, WWC1, FBN2, HEY2, FOXN3-AS2, ACSM1, PSMC1, PPP4R4, GNG11, PVT1, LCE2B, PTGS2, LYZL6, EOLA1, NUP43, RANBP17, GRSF1, ALOX5,
MANSC1, WWC3, SLC6A14, CHMP6

Decreased expression (243):
ATP8B2, SSBP3, SPEG, ARHGAP35, CDK9, RND2, RIMS3, PAFAH1B1, SV2A, GCGR, GRK6, TAOK2, SREK1IP1, NRXN2, SHISAL1, CWC25, SLC8A2, ZNF669, TNFAIP1, RALGDS, GPR35, GNG4, RPS6, UNC119B, CRHR1,
CYP3A4, FPGS, KDM1A, DENND2B, SZRD1, PLA2G5, STAT2, BAALC, SNN, GSR, USF2, RNF31, MLEC, NHLH2, GRK2, GREM2, CERT1, KPTN, ASTN2, CLIP2, RAB3IL1, LLGL1, GNAO1, COL1A2, SPACA9,
ADAM15, RBM42, APLP1, ADA, NTSR1, AVPR1A, LTA, PREB, HSD17B6, MIR9-1HG, KCNH2, CHRD, NIP7, UBE2M, LMO1, GATA4, PIP5K1A, STMN2, RASA3, TAC3, ETFB, PLEKHO1, TESK1, CNN1, VPS51,
LSM14B, KCTD15, CHIT1, DMPK, ARID5A, DDX51, BEND5, DMRT1, AICDA, SIRT4, SLC27A5, ZFPL1, RGN, ILK, TRIM25, PIP4K2B, CDO1, CCDC85B, KDM5B, NR0B2, ORAI2, TRIM28, CENPE, MTTP, ETHE1,
MYH7B, VRK3, STX10, DNAJB5, SUPT6H, DIXDC1, MAPKAP1, KLHDC8A, SENP3, CDX2, ACOT11, COL4A1, PSD4, CHGA, CLDN5, CSF2, IVNS1ABP, NAB2, FSTL3, ATP2B4, YJU2B, PPFIA4, EEIG1, SPHK2, COL4A2,
AKAP9, IRF2BP1, PPP2R5B, SMARCD3, BSG, CHPF2, LMOD1, FAM32A, DCAF10, FKRP, STIM1, SYMPK, ACOX2, MYBL2, KAT8, SULT2A1, KRT20, CD82, GAP43, BBS7, DNASE1, ITGA5, CBL, VSNL1, SETMAR,
CLIP3, AGT, MTSS1, AKT2, CAMK2N1, CDH17, ELK1, ELAVL2, APBB1, ATP2B3, BORCS8, IRF3, TPM4, GADD45G, EFNA3, CELP, TMEM259, CACNB1, PCYOX1, LMBR1L, SNCB, CEP104, TCEA2, PIEZO1, RBFOX2,
STRN4, ZIM2, CRMP1, NDRG1, CLASRP, GLUL, NAT2, RPS15, TMBIM1, CDK8, LRP5, PDE8B, TM4SF20, CREB3, NDP, MMP9, TTC3, DBP, SNAI1, SPRING1, FURIN, PLXNA3, RABEP1, RARA, CENPBD2P,
MAN1A1, ACSM5, PML, HAND1, EPHX2, PITPNM1, MUC13, SIX6, ISG20L2, CYP1A2, MIR600HG, ANGPT1, MAPRE3, AOPEP, ZNF576, MRPL12, GFRA2, BLTP2, RRP12, EIF4G1, CPSF4, PSMB3, TLN1, SOD1, B4GAT1,
TM4SF5, OTUB1, PLEKHM2, WNT5A, CDR2L, CDA, PRR14, RDH5, LGALS4, SLC30A5, TOMM40, EPS8L3, TCEAL2, CDX1, ANKRD40CL, GPA33, MARK4, NBPF10

Set: BRD-K61248288
